Organism: Homo sapiens
Source: Enrichr library RummaGEO DrugPerturbations 2025
Set type: genes differentially expressed after treatment with a drug or compound
Resource: https://rummageo.com/

Up-regulated or higher (751):
ABCC5, ABLIM1, ACAA2, ACOD1, ACOT4, ACTG1, ADAM23, ADARB2, ADCY1, ADCY8, ADD2, ADGRA2, ADGRB2, ADGRL3, ADIRF, AGBL5, AGPAT4, AHNAK2, AJUBA, ALDH2, ALMS1, AMIGO1, ANKRD29, ANKRD34A, ANP32E,
ANTXR1, AP2M1, APBB1, APEX2, APH1A, APLP1, ARAF, ARAP3, AREG, ARHGAP31, ARHGEF17, ARHGEF19, ARHGEF25, ARHGEF26, ARMCX4, ARNT2, ARRB1, ARRB2, ARRDC3, ASAP3, ASF1B, ASPH, ASTN1, ATP12A, ATP1A3,
ATP1B1, ATP6AP2, ATRAID, B4GALNT1, B4GALT5, B4GALT6, BAMBI, BCAM, BCAT1, BCOR, BCORL1, BEX2, BEX5, BMAL2, BMP8A, BMP8B, BRSK1, BTBD3, C12orf75, C14orf119, C1D, C1orf115, C1orf159, C1R, C2orf81,
C3orf70, CA9, CACNA2D2, CADM4, CAMK1, CAMK2N1, CBX2, CBX8, CCDC28B, CCDC3, CCDC80, CCN3, CCNB1IP1, CD101, CD24, CD274, CD40, CD99L2, CDC20, CDC6, CDH15, CDH19, CDH24, CDK18, CDON,
CELSR2, CEND1, CENPO, CEP85, CERCAM, CETN2, CFAP161, CGGBP1, CHPT1, CHRDL1, CHST14, CHST15, CHST2, CHSY3, CITED2, CKMT1A, CKMT1B, CKS1B, CNIH4, CNTN1, CNTN5, COA3, COL22A1, COL5A1, COLEC12,
CORIN, CORO1A, CORO2A, CRAT, CRIM1, CRTC3, CSPG5, CTAG2, CTNNBIP1, CYFIP2, CYP26B1, DCAF11, DCLRE1B, DCTN3, DDC, DDOST, DEGS1, DEGS2, DENND2A, DENND5A, DERPC, DHX36, DKC1, DNA2, DNAAF3,
DNAH5, DNAJC6, DOC2A, DOK4, DPYSL2, DPYSL5, DSN1, DTL, DTX3, DTX4, DUSP9, DYNC2I2, DYRK3, E2F1, E2F2, E2F6, E2F8, EFCAB14, EFNB1, EFNB2, EFNB3, EFR3B, EGLN3, EIF2AK2, ELF3,
ELF4, EMILIN3, ENHO, ENO2, ENTREP3, EPB41L2, EPHA2, EPHB2, ERO1B, F8, F8A1, FAM110B, FAM111B, FAM120C, FAM135B, FAM20C, FAM234B, FAM43A, FANCG, FANCI, FAXC, FBLN1, FBLN2, FBXO2, FBXO44,
FBXO48, FCGRT, FGD1, FIGNL1, FKBP1A, FKBP9, FLNA, FLT3, FN1, FNDC4, FNDC5, FRMD8, FSD1, FSD1L, FUCA2, FXYD5, FZD6, GABRA3, GABRA5, GABRE, GABRG3, GAGE12G, GALK1, GALM, GALNT15,
GALNT17, GALNT6, GAREM2, GAS6, GASK1B, GDE1, GDI1, GGCX, GHDC, GJD3, GKN1, GLB1, GLB1L2, GLT1D1, GLUL, GLYATL2, GMPR2, GNB1, GOLIM4, GPC3, GPC4, GPR137, GPR173, GPRIN1, GRB10,
GRIN2C, GSDME, GSTM2, GSTT2B, GYPC, H3-3B, HADHA, HADHB, HCCS, HDAC1, HDAC6, HEATR5B, HFM1, HINT1, HMGB3, HMGN2, HPSE, HRNR, HS6ST2, HSPG2, HTATIP2, HTR6, HTRA1, HTRA2, HUNK,
IFIT5, IGFBP2, IGFBP3, IGFBP5, IGSF3, IGSF8, IL13RA1, ILDR2, ILF2, INHBA, INPP5B, INTS3, INTS7, IPO9, IRF2BP2, IRF8, ITGA1, ITGA10, ITGA6, ITGB1BP1, ITGB4, ITPRID2, IVNS1ABP, KCNAB2, KCNH3,
KCNH8, KCNIP3, KCNJ12, KCNK5, KCNQ1, KCNQ5, KDM4A, KHDC4, KHDRBS3, KHNYN, KIF16B, KIF1A, KIF2C, KIFAP3, KIRREL1, KLF11, KLF13, KLHL5, KLK2, KRTCAP2, LAGE3, LAMB1, LANCL3, LAPTM4B, LBR,
LDLRAD3, LDLRAD4, LDLRAP1, LDOC1, LECT2, LGALS8, LGALSL, LGR4, LIN7A, LLGL1, LMNB2, LMO4, LONRF3, LPL, LRATD1, LRP12, LRRC20, LRRN1, LRRN2, LRRTM4, LTBP1, LY6E, LYPD6B, LZTS1, MAFG,
MAGEA1, MAGEA10, MAGEA12, MAGEA3, MAGEA6, MAGED1, MAGED2, MAN1A2, MAN1C1, MAOA, MAP6, MAPKAPK2, MAPRE3, MARK1, MATCAP2, MCAM, MCC, MCM7, MCM8, MCRIP1, MCUB, MECP2, MED14, MED30, METAP1,
MEX3A, MFSD2A, MGST3, MICAL2, MICOS10, MLLT11, MLXIPL, MMD, MMP12, MOB1A, MOB3C, MRC2, MRGBP, MRGPRF, MSN, MUC1, MUC13, MYCBP2, MYLK, MYO1B, MYRF, NAA40, NASP, NAT8, NAV1,
NBPF3, NCAM1, NCAPD3, NCOA3, NDN, NDUFA1, NDUFAB1, NECTIN3, NENF, NEURL1B, NEXMIF, NFASC, NFKBIZ, NFRKB, NHS, NHSL1, NIPSNAP3A, NLGN1, NLGN2, NLGN4X, NMD3, NME7, NOVA1, NOVA2, NPC1,
NPRL2, NRBP1, NREP, NRP1, NRSN2, NRXN2, NT5DC2, NTNG2, NUAK2, NUDT11, NUP210, NUP85, NXN, NXT1, OBSL1, ONECUT2, OTUD3, P3H3, PACS1, PADI2, PAFAH1B3, PALM2AKAP2, PARVA, PAX1, PBX1,
PCBP1, PCDH11X, PCK2, PDE4DIP, PDIA4, PDIA6, PDLIM1, PDZD4, PEA15, PEF1, PEG10, PER1, PFN2, PGCKA1, PGM1, PHF10, PHF13, PHF19, PHGDH, PHKA2, PHLDB2, PIANP, PIGT, PINK1, PIP5K1A,
PIR, PKIA, PLA2G2A, PLAAT3, PLAU, PLCH1, PLEKHA8, PLEKHD1, PLEKHO1, PLP2, PLPP3, PLS1, PLXDC2, PLXNA3, PMVK, PNMA3, PNMA6A, PNRC2, PODXL2, POGK, POGLUT1, POLA1, POLD3, POLE4, POLR1A,
POLR1B, POLR2J, POPDC1, PORCN, POU3F1, PPIH, PPP1R9A, PRAC1, PRAME, PRDX1, PREX1, PRIMA1, PRKD2, PRKD3, PRNP, PROCA1, PRPF3, PRPS2, PSMB5, PSMB6, PSME1, PTGFRN, PTPN9, PTPRU, QKI,
RAB27A, RAB39B, RANGRF, RARG, RASSF2, RASSF4, RBM15, RBPMS, RFWD3, RGL3, RGS6, RGS7BP, RHOB, RIMS1, RIMS4, RMDN3, RNASEH1, RNASEH2B, RND3, RNF103-CHMP3, RNF168, RPIA, RPL15, RPL39, RPN2,
RPP25, RPS12, RPS6KA2, RPS7, RPSA2, RRM2, RSRP1, RTL5, RTN4RL1, S100A13, SALL2, SCAMP5, SCARA3, SCCPDH, SCML1, SCRN1, SDC1, SDC2, SDC3, SDR16C5, SELENOK, SELENON, SEM1, SEMA3F, SEPTIN3,
SEPTIN6, SEPTIN8, SERPINH1, SESTD1, SETDB1, SFRP1, SFT2D1, SGCB, SH3BGRL, SH3GL2, SH3PXD2A, SH3RF1, SIMC1, SIPA1L2, SIRPA, SKAP1, SLC10A3, SLC18B1, SLC1A4, SLC25A21, SLC39A1, SLC39A13, SLC41A3, SLC44A1, SLC4A2,
SLC4A8, SLC5A6, SLPI, SMAD3, SMARCA1, SMARCD3, SMC1A, SMIM10L2B, SMOC2, SNX10, SNX12, SNX17, SOCS4, SOCS5, SOD2, SORBS1, SORBS3, SORL1, SORT1, SPART, SPEG, SPTBN1, SRGAP2, SRRM3, SSR2,
SSR4, ST20-MTHFS, ST6GALNAC5, STAC, STAT5B, STBD1, STC1, STEAP3, STIL, STRN, STXBP5, STXBP5L, STXBP6, SUSD4, SYT13, SYT17, SYT4, SZRD1, TACR1, TADA1, TAF9B, TBC1D2B, TBX20, TCEAL2, TCERG1L,
TENM2, TESK2, TFDP1, TGFA, TGFBR3, TGOLN2, THNSL2, THRA, TIA1, TIMP2, TLCD3B, TLCD4, TMCC2, TMCO1, TMEM106C, TMEM107, TMEM125, TMEM132A, TMEM179, TMEM18, TMEM185A, TMEM201, TMEM38B, TMEM50A, TMEM9,
TMEM98, TMOD2, TMSB10, TMSB15B, TMSB4X, TMTC1, TNFAIP2, TNIK, TNNC1, TNS1, TOMM7, TOP2A, TOPBP1, TOR3A, TP53I11, TP53I13, TP53I3, TP53INP2, TP73, TPPP, TRIB2, TRIM45, TRNP1, TSC22D3, TSHZ3,
TSPAN3, TSPAN6, TSPAN7, TTC13, TTC9, TTF2, TTYH2, TUBA1A, TWIST2, TXN2, UBB, UBE2Q2, UBE2T, UBL4A, UBR4, UGT2B15, UGT2B17, UHRF1, ULBP2, UNC13C, UNC13D, UNC93B1, USP11, UXT, VAMP2,
VAMP8, VANGL2, VASH1, WLS, WNT5A, WRAP73, WSCD1, XDH, XPR1, YBX2, YWHAQ, ZC3H12B, ZC4H2, ZDHHC9, ZMAT1, ZNF165, ZNF185, ZNF275, ZNF469, ZNF496, ZNF629, ZNF703, ZNF704, ZPBP2, ZSCAN18,
ZSWIM5

Down-regulated or lower (581):
ABAT, ABCB6, ABCC11, ABCC4, ABCF1, ABCF3, ABTB2, ACADSB, ACLY, ACO2, ACSL3, ADAM18, ADAM9, ADM2, ADRA2A, AFF1, AFF4, AKAP8L, AKT2, ALDH6A1, ALOX15, ALPK3, ANK3, ANKRD17, ANKRD52,
ANKZF1, ANO7, AP1B1, AP1S1, APOL2, AQP3, ARF3, ARF6, ARG2, ARHGAP10, ARHGAP17, ARID2, ARL6IP4, ARLN, ASCC2, ASMTL, ASTN2, ATF6B, ATP13A1, ATP9B, AZGP1, BAIAP2, BANK1, BAZ2A, BCL2L13,
BCL6, BDH1, BDP1, BHLHA15, BLTP2, BLVRB, BMS1, BPTF, BTBD19, C1QTNF6, CA12, CAB39L, CADM1, CAPN5, CAPRIN1, CASP8, CBR1, CCDC159, CCDC47, CCDC85C, CCND1, CCNI, CDH15, CDH26, CDK12,
CDK19, CDK8, CDKN2A, CERS4, CFAP298-TCP10L, CFAP69, CFAP97, CHD3, CHD6, CHORDC1, CKB, CLIP1, CLSTN1, CLUH, CMAS, CNDP2, CNOT1, CNOT12, COASY, COBLL1, COL3A1, COQ5, CRISP3, CS, CSMD1,
CSNK1E, CSRNP3, CTTN, CUL4B, CUX1, CYB5D2, DAPK3, DCAF6, DDTL, DDX3Y, DEF6, DENND2D, DESI2, DGKH, DHFR, DHRS2, DHRS7, DHX38, DIP2A, DNAJC1, DOP1B, DSCAM, DSPP, DST, DTD2,
DUSP16, E4F1, EARS2, ECI2, ECPAS, EEF2K, EEF2KMT, EFNA5, EGF, EHMT1, EIF3A, EIF3B, EIF3C, EIF3D, EIF4B, EIF4EBP2, EIF4G1, EIF5B, ELL2, ELOVL5, ELP3, EME2, ENDOD1, EP300, EPHA6,
EPPK1, ERBB3, ERGIC1, ERP44, ESRP1, ESRP2, ETFRF1, ETV1, EVPL, EXPH5, FAHD1, FAM111A, FBXL17, FCGBP, FGFR3, FGFRL1, FKBP11, FOLH1, FOXA1, FOXN3, FOXO3, FYCO1, FYRD1, FZR1, GASK1A,
GATAD2A, GATD3, GCC2, GGCT, GHR, GLG1, GLYATL1, GNAQ, GNG5, GNL3, GNMT, GNPDA1, GOLGA2, GOLGA3, GOLGA4, GOLGA8B, GOLM1, GOLM2, GPC6, GPNMB, GPR158, GPRIN2, GSE1, GSPT1, GSR,
GTF2F1, GTF3C1, GTPBP6, GUCY1A1, GUCY1B1, GYS1, H1-4, H1-5, H2AJ, H2BC11, H2BC12, H2BC15, H2BC21, H2BC4, H2BC5, H3C7, H4C15, HDLBP, HELZ, HERC3, HERPUD1, HIP1R, HIPK2, HIVEP1, HMG20B,
HOMER2, HOOK2, HSP90AB1, HSPA9, HTRA4, ID1, IGF2R, IL1RN, IL6ST, ILF3, INPP4B, IQANK1, ISYNA1, JMJD1C, KARS1, KCNN2, KDM5D, KIAA1671, KIF1C, KIF21A, KIFC2, KL, KMT2C, KMT5A, KRR1,
KRT18, KRT8, KRTAP11-1, LAMA4, LARP1, LARP1B, LARP4B, LDHB, LIMCH1, LOC102724560, LOC112694756, LONP1, LPAR3, LPCAT3, LRATD2, LRBA, LRIG3, LRRFIP1, LRSAM1, MACROH2A1, MAP1B, MAP4, MAPK13, MAPK6, MAPKAPK3,
MARVELD1, MBNL1, MBNL2, MCCC1, MCCC2, MCM3AP, MCTP2, MFSD12, MIMS2, MINDY1, MLPH, MLXIP, MMACHC, MMP1, MMP16, MMP24OS, MNX1, MPG, MPHOSPH6, MRPS27, MRPS35, MTDH, MTERF4, MYCBP2, MYH10,
MYH9, MYO10, MYO18A, MYO1E, MYO6, MYRIP, NAALADL2, NAP1L1, NBEAL1, NBEAL2, NCAM2, NCOR1, NDUFV3, NEBL, NEDD4L, NETO1, NFAT5, NFE2L1, NFIB, NFKB1, NIBAN1, NIBAN2, NOB1, NOP14, NPIPB13,
NPIPB3, NPIPB7, NPM1, NRIP1, NUDT16, NUMA1, NUP93, NXF2, OMA1, OR51E1, OSBP, PA2G4, PACSIN2, PARP10, PBX2, PCSK5, PDCD4, PDCD6IP, PDLIM5, PDP2, PEG3, PES1, PGAM5, PHAX, PIEZO1,
PITPNM1, PITRM1, PKIB, PLA2G12A, PLA2G4F, PLBD2, PLCB4, PLCXD1, PLEC, PLEKHH1, PLEKHN1, PLK1, PLK2, PLPP1, PLPP2, PM20D1, PMS2, PNPLA7, POLR3E, PPFIA2, PPFIBP1, PPID, PPIL2, PPM1H, PPP1R12A,
PPP3CA, PRKAA1, PRMT9, PROB1, PRRC2B, PTGFR, PTK6, PTPRM, PVR, PXDN, RAB18, RAB26, RAB3D, RAB5A, RAB7A, RABEP1, RANBP10, RASEF, RBM47, RCN1, RDH11, REX1BD, REXO2, RFX5, RHBDF1,
RHPN1, RLN1, RNF187, RPL14, RPL9, RPS4Y1, RREB1, RRP1B, RRP36, RSL1D1, RYR2, SARS2, SCNN1A, SEC11C, SEC16A, SEC24B, SEC31A, SEL1L3, SELENBP1, SEPTIN11, SERBP1, SERINC3, SERPINB6, SETD6, SETD7,
SFSWAP, SFTPA2, SFXN3, SH2D4A, SH3D19, SHC1, SHROOM2, SHROOM3, SIL1, SKIC2, SLC10A7, SLC11A2, SLC12A6, SLC16A14, SLC25A16, SLC2A12, SLC35F2, SLC38A1, SLC39A7, SLC39A8, SLC43A1, SLC44A2, SLC45A3, SLC6A4, SLC6A6,
SLC7A5, SMARCA2, SMARCA4, SMARCC1, SMARCD2, SMIM3, SNAP29, SNRNP35, SNRPA1, SNUPN, SORD, SOWAHB, SOX9, SPATA31H1, SPECC1, SPECC1L, SPON2, SPRYD3, SPTBN2, SRRM2, SRSF5, ST13, ST3GAL1, STAP2, STAT2,
STAT3, STEAP1, STEAP1B, STEAP2, STIM1, STK38, SUB1, SUDS3, SUOX, SUPT5H, SYNE4, SYNRG, TAF15, TANC1, TAOK3, TAPBP, TARBP2, TBC1D24, TBC1D30, TBC1D8B, TBC1D9, TBL1XR1, TBL1Y, TCF7L2, TENM1,
TENT4B, TERF2IP, TFPI, THRAP3, THRB, TIMM50, TJP1, TMC4, TMEM131L, TMEM134, TMEM192, TMPO, TNFRSF19, TNPO2, TNRC18, TNRC6B, TNS2, TOLLIP, TOM1L2, TOX4, TPD52L1, TRIM14, TRIM26, TRIM27, TRIM66,
TRIOBP, TRPM4, TRPS1, TRPV6, TRUB2, TTC3, TTC39A, TTC6, TTLL12, TTR, TULP4, UBE2E2, UBE2L3, UBN1, UBXN6, UFM1, UQCRC2, UQCRFS1, USP15, USP32, USP5, USP54, UTRN, VASP, VGLL4,
VPS4A, WDR12, WNK1, WWP2, XPNPEP3, XPOT, YLPM1, YTHDC1, YWHAE, ZBED1, ZBTB16, ZBTB43, ZC3HAV1, ZFAND3, ZFHX3, ZFHX4, ZFY, ZMYND8, ZNF43, ZNF462, ZNF480, ZNF512, ZNF528, ZNF544, ZNF605,
ZNF66, ZNF675, ZNF730, ZNF793, ZNF880, ZP2

Gene set: GSE147876,GSE147877 4 V 9 ENZALUTAMIDE HUMAN
Study: GSE147876, GSE147877
